Organism: Homo sapiens
Source: CM4AI KOLF21J CRISPRi Gene Perturbation Atlas, Harmonizome

Up-regulated genes (197):
ITGB3BP, NTMT2, PPP1R3A, EGFLAM, GPR37L1, LPO, INSYN2A, GFRA2, MS4A4A, IGFL3, SLC34A3, TM4SF20, CNTD1, RPS14, UPK3A, SPDEF, COL1A1, HRH4, HCRT, LYZ, ATOH1, SLAMF8, CCDC39, H1-8, CXCL14,
LCN8, GALC, C9orf43, LORICRIN, FAM25C, OR51A7, RPS15A, PAX9, WNT10B, ALOXE3, TAF9B, KNG1, TCP11X2, SPIB, GLYATL3, MUSTN1, AGR2, ARL14EPL, CXCL9, RPS28, ENTPD8, PKNOX2, PRKACA, SLC46A3, LGR5,
ELOA2, SAMD7, WDR93, FAM3A, C12orf57, TBC1D26, PCDHGC4, CFH, CAMK2A, TSLIG1, SLC35G6, NDRG1, HIC1, SRSF2, BARD1, SIM2, SSTR5, AGBL4, RBM38, WNT3A, TPH1, SPG21, C1QTNF9, AQP8, SERPINA10,
HEATR9, NAT16, BSX, BYSL, RPL5, RHOJ, GZMA, ADH6, CHRAC1, PCDHGB3, RPL24, ACVRL1, IL15, PTP4A1, GRIK5, AP2A2, MYOZ2, GCM2, DSG4, PMP2, VCX3A, ANXA8, TDRD10, CLXN, TGM7,
KISS1, MED28, MKRN1, SCNN1G, MAP7D3, GALP, PRSS51, PTH1R, C1QTNF6, CRYAA, COX4I1, CCDC112, ACOT1, TEX38, GJA1, PLPP4, EME1, ASB9, HPR, ANAPC7, TRPV6, POLR3C, SMIM45, ELOVL3, ICAM2,
TENM4, CYP4A22, CHCT1, MSX2, DRICH1, SPAG8, TNFSF10, SLC6A4, GBA3, RPS23, RNF183, EPG5, DDX1, POF1B, CARD6, TEX11, KLB, APPL1, GSTM5, SEMA3F, RBPMS2, PLA2G4E, MYT1L, OR1B1, ARK2C,
KIAA2012, SPDYE6, ALG10B, PKDREJ, SPTBN5, MPL, PTH, ZMYND12, CAAP1, SLC5A11, SMCP, PIGZ, ZBTB39, PSORS1C1, OR1R1, TUBA1A, KLK15, POTEI, SLC22A16, MCHR2, SLC13A5, QPCT, SYMPK, SLC25A6, RP1,
CCDC6, TLCD2, MAML2, PF4V1, TTR, TIMP1, CIITA, XAB2, UBE2Q2, CACNA2D2, OR2AG1, SERF2, LITAFD, EXOC8, TAS1R1, KLRK1, KLK5, OR5H2, H3C13, MKNK1, MCTS1, TMEM100

Silenced gene: BZW2
